CRCGN015_HEPG2_48H:B17
Homo sapiens, Harmonizome dataset Carcinogenome Chemical Perturbation Carcinogenicity Signatures

beta-naphthoflavone 33.33 um perturbation at 48 h in HEPG2 (Carcinogenome)

Set type: small molecule perturbation
Association: gene-small molecule perturbation associations by differential expression of gene following small molecule perturbation
Measurement: gene expression by L1000 assay

Increased expression (250):
HMOX1, ABHD4, CTSL, SQOR, MAPK13, EPN2, GSTZ1, NUCB2, TXNRD1, DNMT3A, FHL2, TRIB1, SQSTM1, ABCC5, ABCB6, REXO2, GCLM, FOSL1, PROCR, SERPINE1, ZFP36, CDA, BYSL, CEMIP2, PELO,
CDK5RAP2, DLGAP3, FAH, EIF2B2, VAT1, UNKL, TREM1, IER3, MRPS22, NRDC, TUBB6, BAG2, BLCAP, NIT2, GYG1, DHRS7, KEAP1, MFSD1, HARS1, EIF2B5, TRIB3, RTCA, TM4SF1, PPARG, SEC22A,
ALG3, NQO2, JUN, TSLIG3A, FASTKD5, RALB, ACTR8, ABCC4, DYNC1LI1, DNTTIP2, NANOS3, GNAI1, RUVBL1, TALDO1, EGR1, CEBPZ, RAB5IF, LRP10, HKDC1, IFRD1, ZNF274, MON1B, UIMC1, ADGRF5, NQO1,
DRAP1, ALAS1, GRB10, CAVIN1, MKKS, PSMD2, TOMM34, RPP40, HEBP1, ZKSCAN2, ABCC2, PFN2, PCDHB16, INPP1, STX1A, FABP4, UCHL1, IL4R, MYC, PSMD5, SLC4A1AP, ADM, WWC3, AHSA1, NSFL1C,
KDM3A, SPRR1B, CIDEC, PTPN20, AKR1B1, CEACAM6, CHIC2, NSUN3, DCTD, DIABLO, TXNDC15, G0S2, FTSJ3, TRIM16, ALDH3A1, VCP, TNFRSF1A, VWF, SPRR3, CDCP1, SLC35F2, LHFPL2, UGDH, F2RL1, SPANXB1,
HPSE, NUDT9, WDR77, TRAPPC12, WASHC3, GTF2E2, TFG, LOX, CAPZA1, BLVRA, NAP1L2, COPS8, PIR, ISCA1, NECAP1, WDR25, SPRR1A, DUSP6, GSR, MBD1, WIPI1, CCNJL, SPSB1, ZW10, MERTK,
DGUOK, NOP16, PSMC5, DYSF, YPEL5, POPDC3, AKR1C1, SNW1, CETP, NDUFAF1, DNAJC2, TLR2, DDRGK1, LSG1, BNIP1, GCNT3, SECISBP2, CYP4F11, ECPAS, GBE1, PCDHB11, IQCB1, RIPPLY2-CYB5R4, TLCD3A, YRDC,
GIN1, SRPRB, TACC2, FKBP1A, MED8, PSMD14, THBD, HAVCR1, EMC3, SLC38A6, IPPK, PARL, RAP1GAP, SLC36A1, MCFD2, PRDM4, WSB2, TJP1, XPA, ECD, TNFAIP8, PCYT1A, TERF2IP, AIM2, IL36G,
UBAP1, HLX, TNFRSF21, AREL1, PUM3, GLRX, CSNK1G3, DPY19L1, DUS2, TSKU, HSPA12A, EBNA1BP2, BABAM2, S100A3, RNF13, FKBP1C, GADD45G, AARSD1, MAP1B, ETS2, ALKBH1, ENTPD4, PWP2, CABYR, KIFBP,
ATP1B3, DNAJB4, NAMPT, AMPD2, DNAJC13, POLD4, TUT7, ITGA5, EIF4G3, MEAK7, WDCP, TRIM32, PIGH, LYVE1, PTPRM, S100A12, OSMR, ETFB, SERPINB8, SRRD, FOXO1, COQ10B, C5AR1, WDR3, PRMT5

Decreased expression (354):
APOH CXADR TM9SF3 IL17RB TF AKR7A2 FBF1 C5 AKR7A3 STMN1 KIF4A CENPE COG7 HMGA2 CCNB2 KIF11 TOP2A NCAPD2 SLC5A6 APOA2 CCNA2 KIF20A NUSAP1 AURKB CCNB1
PCNA FOXM1 VAV3 BIRC5 KLHDC2 NDC80 HNMT ASF1B LUM AXIN1 GATM KIF15 TTC38 HMGCR CELSR2 DLGAP5 ITIH2 S100A1 CDCA8 ASPM PBLD KIFC1 IFITM3 SERPINA7 HAT1
PACS2 GJB1 NAGA EPB41L2 CKAP5 BCL7C TPX2 EZH2 BUB1B ASGR1 CLMN PSME1 MYBL2 IGFBP7 PSRC1 CARHSP1 FN3KRP KL PSMD10 TMEM176B H2AX SERPINA5 RNF130 PYGL CTNND2
CPB2 ITIH3 SERPINF2 PRC1 MXD3 CENPA B4GAT1 CDK1 APOC2 SYNE2 FDFT1 H2AZ2 MPST ANG HSD17B10 FGL1 RBMX H2AC25 ASGR2 LLGL2 PECR GDPD5 MCM3 PLP1 SLC17A4
OIP5 CYP7A1 COL1A2 MKI67 IFITM1 HMGB2 SIRT1 PDK2 HMGN2 NAGPA FARP1 ALAD MAD2L1 CYP3A5 MAP4K4 CAMK2N1 GPAA1 RASSF4 FEN1 HADH TNFRSF14 MNS1 SERPINA4 HELLS POLR2I
MCM5 ENPP2 TMEM97 SOSTDC1 IL7 RNF186 RACGAP1 PADI2 KIF18B E2F1 A2M HPX PDXDC1 HMMR CHAF1A BRCA1 SLC25A1 RBM41 SEMA4C CDO1 ATAD2 PAH PTPN18 TRIP13 NUP85
CDC20 MSH2 FRAT1 KIF22 SPC25 GTSE1 RNASE4 BIRC3 ZDHHC4 MCM7 PAQR4 GPRC5B ADH6 PBK CDC25C ACSM2A PLG AUNIP CDKN2AIP PCYT2 E2F8 ZMYM3 SERPINA6 TMEM176A TROAP
LSM2 PLEKHA5 CAPN9 KLK1 CFHR2 PGM1 NOX1 NCAPH CBFA2T3 G6PC1 TTK FTCD CDK2 PLK4 TM4SF5 AMOT PTTG1 TNS3 PCCA FABP1 NEK2 ALDH7A1 KNG1 GRID1 CNNM3
TARBP1 COL3A1 RNF125 WNT4 SLC44A1 SCARA3 PIPOX RRM1 MREG LBR TJP3 FGA RPUSD2 IFITM2 GPR37 PLXNB2 DHTKD1 PLK1 REPIN1 ERI2 NLRP4 EHHADH USP11 CLASRP PROS1
MED24 CDCA4 RAB4A CADM1 ASPA COL9A3 FAIM SERPINA1 SIGIRR TBC1D31 LRRC31 POLM AMBP NRTN SLC30A10 UGT2B15 DBNDD2 TM7SF2 ITGA7 WFDC1 CDC45 CHKA GCDH TK1 BPHL
CFHR3 SREBF2 IP6K1 ERN2 FCER1A DNM2 MATK LMNB1 APLP1 PPT2 SLC2A10 S100B CEP57 MEST ISYNA1 PCNT TMSB15B FANCA RNF208 DCT GLUL LSR HGH1 FAM107A PCK1
FANCG CDCA3 ACSM3 UBE2C LGR5 NIF3L1 SOX9 IBSP PGPEP1 SLC37A4 PYCARD NCAPG2 TRMT5 SDC2 FRAT2 LGALS4 PIMREG PPFIBP2 KIF1B PTGDS APOM NUDT1 ERBB2 ADH1A ADH1C
MSH5 SQLE CLASP2 CYB5R3 A1CF CCNE1 SEPHS1 GLCE EHMT2 KCNQ1 SHTN1 ALDOB VRK1 CLPS PRODH2 PTEN NAE1 ELSPBP1 ARFGAP2 ARSA FANCI IQCE NXPE4 THOP1 MICAL3
ALS2CL SESN1 SPARC RCBTB2 P2RX7 SH2B2 PLCXD1 CES3 ZNF652 UGT2B28 C8A GPR19 POLA1 USP1 TNFSF12-TNFSF13 CYP2C8 C8B PXMP4 ERCC6L OTULINL LMF2 SORT1 DHFR PPP4C DUSP10
SPAG5 PLXNB1 CYP3A7-CYP3A51P FCHSD2
